Organism: Homo sapiens
Source: Harmonizome dataset RummaGEO Drug Perturbation Signatures
Set type: drug perturbation
Association: gene-drug perturbation associations by differential expression of gene following drug perturbation
Measurement: gene expression by RNA-seq

Decreased expression (395):
ACVR1, PLEKHA5, PATE3, CA13, PPP1R27, CLNK, SPTSSB, PRSS3, OTOF, NOS1AP, PRR15, SERPING1, LIPH, KRTAP27-1, KRTAP10-10, IKZF3, NT5E, NYX, PHOSPHO1, S100A5, LINGO4, F2RL1, ANKRD39, PHOX2B, SACK1A,
EEIG2, GPSM3, CCR3, CCDC33, NELL2, GJB2, SH2D4A, AQP5, SLC1A7, SYT15B, ATP8B2, CSTA, PADI1, SLC60A1, CST9, SLC38A1, CD96, FAM170B, CLEC12A, POU2F2, BRCA2, AMPD1, LMCD1, HMGA2, CTSW,
KRTAP16-1, TNFAIP2, NOTO, NAGK, AKNA, ZNF718, GOLGA6L22, TNFSF15, MYBPH, PPP1R3B, ZBED2, ITGAL, OR51A7, PLAG1, ADAMTSL1, RNASEH1, BCL11B, PRDM13, PRDM8, TMEM235, ACTBL2, UNC5CL, SFI1, TMEM92, POMK,
ABHD17C, TM6SF2, GZMH, FGF22, OR2L5, TRIM29, RNF225, CIDEA, LIN9, CCDC88A, OR4D10, ATL2, OR1J1, PUS10, GPLD1, ANLN, NMI, RSAD2, TSKS, UBASH3A, TMEM236, ZNF648, FMO4, NDN, LAIR1,
NOD1, MBD5, DDX60, HAND2, PCDHA2, CASP14, PAOX, RBMS3, KLHL6, HOOK3, CATSPERZ, CRYGN, AGR2, TDO2, RUNX2, DOCK8, DOC2B, EPSTI1, TMEM213, HSD11B1, RHOH, FUT8, PIGF, F8A2, DDX60L,
TIA1, SCART1, FNTA, ATP6V1G2, TAF12, MITD1, THPO, ADGRF3, FOXR2, SARDH, HNRNPCL1, P2RY6, SPECC1, TRIM60, TBC1D10C, WDR76, MRLN, DAPK2, ERVH48-1, TSPAN1, PRKCI, RNF170, OXR1, EPHA4, NXPE3,
DMRTC1B, GPR132, CERCAM, RHOU, ERBB3, PLAUR, ITPRIPL1, KCNK18, SOS1, TRIM38, BNC1, HYDIN, BNIPL, MCTP2, CCER1, FIRRM, CAPN8, OR7G1, EPHB3, F8A3, RBP5, PMP22, NPVF, AGFG1, RBMXL3,
OR6P1, GSG1, STX19, CCN6, CLDN16, LGALS12, FDXACB1, BICC1, TCN1, TLR6, SLC35G6, TWIST2, SPATS2L, GJA8, KRT15, TRIM6-TRIM34, FIGN, HIGD2AP2, SPACA4, DNAH2, CLEC4G, SLC16A5, KLF7, FASN, CNN2,
PGM3, MMP8, CPXM1, ATP8B4, APOBEC3G, BST2, RNF24, GSDMA, HDGFL1, REL, TMIGD3, ZEB2, TMPRSS11E, SNX20, WNT6, STON1-GTF2A1L, CSF3R, RBMXL2, SCUBE2, PRH1, SRL, ROS1, MMP16, SFTPA2, LCN12,
MAGEC3, MYO3B, FAM20A, ARHGAP36, ABCA6, FAAH2, OPRL1, TBL1XR1, GAS7, MPZL3, NCBP2L, SRGAP2, ACBD7, LRIT1, C1orf94, GARIN4, GP2, CXCL5, OLIG1, ORC6, DYTN, KLF1, UGCG, SEMA4C, DUSP4,
UGT1A9, PDE1A, TMPRSS13, DCLK1, SLC2A10, FRMD6, MACC1, AVPR1B, SLC6A14, ZG16B, NRM, GPX6, H2BC14, OTULINL, SEMG2, REC114, ORMDL1, ICOSLG, WNT5A, PRR32, STX7, MYOZ2, TTC39B, NFKBIZ, ITGBL1,
TMEM176A, INPP4A, AKAP4, KCNK7, FST, FARP2, UGT1A7, TGFBR1, XKR8, ATP2B3, CSAG1, STXBP6, TRIM46, CXCL6, RUMY3, ANTXRL, PNOC, GALNT12, CD5, KCNC2, RCAN3, POU2F3, ABCG5, ICOS, C16orf54,
SLC35A3, PRKCB, COL8A1, CCDC88C, DEF6, DCBLD2, IL7R, ADGRF1, PDZK1IP1, PNMA5, OR14A16, CCR8, SMIM1, STING1, SLC28A3, ADAM12, CABCOCO1, TOPAZ1, LFNG, OR8J2, IKBKE, DPP4, CCDC121, OR52E5, DR1,
CCL15, P2RX7, FAXC, ALDOB, STAP1, PXMP2, THEMIS, FCRL3, PSMB9, TSC22D2, ANKRD66, SAMD3, MFSD2B, GALE, LMO3, DUSP9, CHST11, GRM4, CORO2A, CFI, ANKRD34A, IFIT3, MELTF, ALKAL2, SP100,
RAB27A, DUSP10, CD8B, OR8J3, DPEP1, MRGPRF, SLC11A1, PGGHG, PRPF38B, ITK, FZD10, JAK3, ITGA9, NRP2, TKTL2, CD2, LRRC52, ZC3H12D, SOX30, PHOX2A, KLHL40, MYLK2, HERC5, GYPB, PGPEP1,
SPATA16, TLR10, HES2, NKX3-2, LEPROT, MROH5, FERMT3, RBKS, FOXQ1, ITGAV, DGKA, ADGRF4, ACTA1, MAPRE2, CNGA1, SPDYE18, GRIK1, TAAR9, IGFL2, GH1

Gene set: GSE112202_5_v_2_digoxin_human
gender female age /variation tert wild type tumor histology thyroid cancer agent none non medullary carcinoma vs gender age /variation tert tumor histology follicular thyroid cancer oncocytic variant agent digoxin non medullary carcinoma (RummaGEO, )
Study: GSE112202
Link: https://rummageo.com/term-search?q=GSE112202
